Organism: Homo sapiens
Source: Enrichr library Gene Perturbations from GEO
Set type: genes differentially expressed after knockdown, knockout, mutation or overexpression of the named gene
Resource: http://www.ncbi.nlm.nih.gov/geo/

Up-regulated or higher (285):
PTPRZ1, CD36, NBEA, SOS1-IT1, EPHX2, MUC19, GSTM2, SYTL1, FAM3D, PEX11A, TMEM52B, CERS4, SPARCL1, GSTA4, LOC100507516, CDKN2C, TNFRSF11A, DEGS2, CRNDE, S100A4, TSPYL4, PIP, PTCHD1, TMEM150C, ATP6V1C2,
MMUT, CYP4Z2P, CYB5D2, PCP4, PJVK, EID3, RNASE6, EEIG2, CRISP3, FOXI1, CRYM, PCAT7, CAPS, KIT, EGFL6, PDCD4, DNM1P46, GGTLC3, PDZD2, GABRP, GSTM4, SNCAIP-AS3, GCLC, DHRS11, C14orf132,
IFT172, DAPK1-IT1, ELF5, ARHGEF6, NCALD, GXYLT2, MAP7D2, RCSD1, ENPP5, POTEM, REEP1, LOC151878, CEBPA, PROM1, IGSF5, LOC100287411, SHPRH, CASTOR3P, SMA4, APCDD1, SVOPL, TAS2R10, CCT6B, CCDC160, LOC100509961,
CEL, CELP, C7orf57, JADE3, PBX1, KRT13, LRP4, TNNI2, SCGB2A1, LOC101926996, PPP1R3E, IGSF10, HOTAIR, KRT15, C6orf141, LOC728061, EFCAB7, GUSBP15, SERHL, HEATR3, SPRR1B, COXFA4L2, TRIM73, GSTA1, LY6S-AS1,
KLHL13, FCGBP, ADH7, ZG16B, LOC401068, AR, APOD, CD302, CDCA7L, LOC100507100, LOC100506979, LIAT1, RERG, TMEM254-AS1, VAX2, SCGB1A1, SPRR3, EFHB, LOC100288617, KBTBD7, C11orf52, RAPGEFL1, PGLYRP2, MATN2, CLEC3A,
ZNF431, CLU, APOBEC3B, LYRM9, LOC100132735, CTNND2, AZGP1, LOC100506718, CYP4F3, PRODH, LOC100129550, CYP4F8, NMU, WIF1, KANK4, SCGB1D2, PP14571, PRRT3, LINC00537, KIAA0232, AOC1, LOC730101, DSN1, TAPT1-AS1, NR1H3,
TRIL, SGSM2, ADAM1A, ZSCAN16, THRSP, C11orf71, NUDT3, NDRG2, SCARA3, CYP2F1, PAIP2B, ANKRD6, DHRS2, PGRMC2, ZBED8, AMY1A, LOC283588, SLC6A16, ZSCAN26, CRISP2, SOST, TM7SF2, DTD2, ST8SIA1, LINC01963,
MID1, CADPS2, GPNMB, PLAAT1, LOC100287529, WBP1, GSTM1, ERMARD, TMEM213, TFAP2B, GGT6, CGNL1, SH3RF3, CREB3L4, OGFRL1, OLFML2A, CDC20B, KRABD2, E2F8, C2orf68, OLFM4, CFAP44, ST6GALNAC2, CYP4B1, LY75,
MDK, PSCA, ODAD1, MGP, EPHA4, HLTF, SPRR1A, ZNF296, KLK11, ZMAT4, LOC100288693, CALML5, SDK1, WNT4, GPRASP1, CELSR2, SCGB2A2, KRT5, BMF, C3orf80, LOC100131347, COL21A1, TRAPPC6A, LINC01116, TFF3,
FAR2P2, LFNG, KRT4, LMTK3, ALDH3A1, LOC101927588, TRIM74, TMT1A, MPPED2, TXNIP, LOC653602, ZNF112, GALNT12, TRPV1, VSNL1, EP300-AS1, H2BC4, ABCG1, HHCM, DYNLRB2, EFHD1, ZSCAN31, RNF128, ID2B, CLMN,
CRACR2B, LOC100506966, MAB21L4, DAPL1, POU2AF1, ATL1, SKA1, SSBP3-AS1, CYP4Z1, FBN3, VTCN1, FABP4, ADA2, EPB41L3, TRIM59, ARRDC4, ACOD1, CCNO, ST3GAL5, HEPACAM2, OLFML3, KAT2B, TMEM44-AS1, PALM3, PRR15L,
BCL11A, RSPH1, PXMP4, ELAPOR1, PRKXP1, ID2, ZNF750, LOC286272, PGAP3, MUC15

Down-regulated or lower (315):
A2M, ABLIM3, ACOX2, ADRB2, AGT, ALDH1A3, AMIGO2, ANGPTL4, ANXA10, ANXA13, ANXA3, APOBEC2, AREG, ARL14, AXL, BHLHE40, BMAL2, C12orf75, C19orf33, C2CD4A, C4A, C4orf17, C6orf15, CAPN13, CCL20,
CCN1, CCN2, CD44, CDA, CDH3, CEMIP, CFHR1, CFI, CHST11, CLCA2, CLDN1, CMTM7, CNR2, COL6A3, COXFA4L3, CRCT1, CST6, CTSL, CTSLP8, CXCL1, CXCL3, CXCL8, CYP1B1, CYP21A2, CYP26B1,
CYP27B1, DDIT3, DEFB1, DKK1, DNAJC12, DNER, DUSP5, DUSP6, DUSP7, EFNA1, ENO2, EPHA2, EPPK1, ERO1A, ERRFI1, ETS1, EVA1A, F3, FADS3, FAP, FCRLB, FGA, FGB, FGFBP1, FGG,
FHL2, FMNL2, FOS, FOSL1, FOXQ1, FSCN1, FST, FXYD5, G0S2, GADD45A, GAL, GCNT3, GEM, GJB2, GJB3, GJB6, GLIPR1, GLRX, GNA15, GPAT3, GPRC5A, GRPR, HAL, HAS3, HBEGF,
HILPDA, HSD17B2, HSPA6, ICAM1, ID1, IER3, IL13RA1, IL13RA2, IL18, IL1B, IL24, IL33R, IL6, IL7R, INHBE, IRS2, ITGA2, ITGA3, ITGA5, ITGA6, ITPRIP, ITPRIPL1, JUN, KCNJ12, KCNJ18,
KCNJ2, KCNS1, KDM7A, KLF7, KLK6, KRT6A, KRT6B, KRT6C, KRT75, KRT81, KRTAP2-3, LAMB3, LAMC2, LAPTM5, LBP, LCP1, LIF, LINC00410, LINC00629, LINC01554, LIPG, LMX1B, LNCAROD, LOC100288985, LOC100505584,
LOC100506918, LOC100507507, LOC284912, LONRF3, LRG1, LRP12, LRRC4C, LTBP2, LXN, LYN, MAFF, MAL, MANF, MAP1B, MAP3K20, MARCHF4, MGAM, MICAL2, MILR1, MIR100HG, MIR22HG, MIR30C2, MLKL, MLLT11, MMP1,
MMP10, MMP3, MSMO1, MSN, MT1E, MT1F, MT1G, MT1H, MT1HL1, MT1X, MT2A, MUC2, MXD1, NCF2, NCR3LG1, NDRG1, NFKBIZ, NIPAL4, NNMT, NOG, NPR3, NT5DC3, NT5E, OLR1, OSBPL3,
OSMR, PAG1, PALD1, PANX1, PAQR5, PCDH7, PDE4B, PDGFRB, PDLIM7, PDP1, PHLDA1, PI3, PLAT, PLAUR, PLEK2, PLOD2, PLOD3, PMEPA1, PNP, POPDC3, PPP1R14A, PPP1R15A, PPP1R18, PROCR, PRRG1,
PRSS1, PRSS23, PSORS1C1, PTGER4, PTGS2, PTP4A1, QPCT, RAB31, RAB38, RAB3IL1, RAC2, RARRES1, RASD1, RASGRP1, RDH10, RNASE7, RND3, S100A12, S100A7, S100A8, S100A9, SACK1A, SASH3, SCG5, SDR16C5,
SEMA4B, SERPINA1, SERPINA3, SERPINB1, SERPINB3, SERPINB4, SERPINE1, SERPINE2, SH2D2A, SH2D3A, SH3KBP1, SLC20A1, SLC25A37, SLC7A11, SLCO2A1, SMAD7, SNAPC1, SOCS3, SOD2, SOWAHC, SPHK1, SPINK4, SPP1, SQOR, SRGN,
SRPX, STAC, STAT4, STEAP4, STX1A, SYPL2, TAF1A, TCIM, TFPI2, TGFA, TGFB2, TGFBI, TGM2, TGM6, THBD, TIMP1, TIMP2, TIPARP, TMC5, TMEM158, TNFAIP3, TNFRSF10B, TNFRSF10D, TNFRSF12A, TNIP3,
TPM4, TPRG1, TREM1, TSPAN1, TSPAN4, TUBB6, UCA1, UCHL1, UPP1, VEGFA, VEGFC, VSTM2L, XDH, ZBED2, ZYX

Gene set: IL6 anti-IL6 monoclonal antibody, neutralization human GSE62941 sample 1557
Study: GSE62941
